# Stat3 (DataSet_11_151)

Organism: Mus musculus
Source: KnockTF
Method: differential expression after knockdown or knockout of a transcription factor or cofactor; direction is not given

Most changed genes, in the source's order (200):
Rag1 Dntt Fbxo15 Ankrd7 Kcna5 Capza3 Mpp4 Krtap13-21 Six6 Klra15 Glod5 Dsg1b 1600023N17Rik Rad54b BB031773 Igsf10 Syce3 Gm5082 Slfn4 Mgat5b Rag2 Vmn1r11 Lrrc63 4930513O06Rik LOC100043315
Arl13a Rfpl4 Klhl40 1700016H13Rik Cited1 Iigp1 Psd2 1700052I22Rik Crygb Rai2 Zfp389 Dkk2 Cypt12 Fga Umod Fgg Prss27 Glycam1 Lta Fbxw24 Tmed11 Serpina7 C530044C16Rik Mcpt1 2610027K06Rik
Mia2 Vpreb1a 1110015O18Rik Ang3 Fbxw21 Resp18 Cst6 5430402E10Rik Sva Tmprss11g Nkx6-3 Angptl7 Pah Gk2 Vmn1r29 Bmper 4833422C13Rik Pou1f1 Lin28b 4930528D03Rik Ceacam13 4930511A02Rik Iqcf1 Slc14a1 1810007D17Rik
Tmco5b Mug1 Alox12e Gm14743 Cd8b1 Batf3 Neurog2 Hba-x Ugt2b5 Chit1 Tssk2 Spz1 Rab26 Myh8 Ahrr 4930419G24Rik Asb17 Klrc2 Gbp8 Serpina5 Cbln2 Gm20556 Gje1 Trim63 Pou2af2
Gsdmcl-ps Lrch2 Ly6i Cyp19a1 Htr3b Galntl5 Mep1b 4933402N03Rik Syt13 Fam47c Acot5 6430710C18Rik Gzme A530088E08Rik Csn1s2b Gm19434 1700017G19Rik Tram1l1 4930519F16Rik Krtap15-1 1700008O03Rik Wnt3 4930564D02Rik Krt33a Kif14
Meiob Pth1r Ccdc116 Rasl10a Pgpep1l Abat Sult6b1 Misfa Mrgprb1 Zfp575 Tnfaip6 Mmp1b Tmt1b Vmn1r51 Slitrk5 Tmem150b Omt2a Styk1 Nkapl Osr1 Adam26a Gm10804 Plcxd3 Zim1 Crisp2
Prame62 Tmprss11e Grm2 Il31 Rnf148 Klrk1 1700029F12Rik Zfp936 Rfx8 Slc22a16 Pgk2 Inhbc 4933429O19Rik Krtap19-5 Glipr1l1 Cst13 Shroom1 Cep250 Nkx3-2 Fut7 Bcl2l15 Speer8-ps1 4930447N08Rik Rps16 Alpk2
Col1a1 Gpr34 Cd200r4 Ang2 A930011G23Rik Gm7056 Tagln3 Catsperg2 Gc Clec4f Clrn1 Ctxn3 Tspy-ps Fam228a Milr1 Fgf6 Hoxb6 4933408N05Rik Aldoart1 Gys2 Wfdc5 Mpz Ftmt 4930564C03Rik Lyzl1
